Neuron Gene Module M11 From Human Brain PMID20616000
Homo sapiens, Enrichr library HDSigDB Human 2021

Study: PMID:20616000
Set type: gene signatures collected for Huntington's disease research
Resource: https://www.hdinhd.org/

Genes (273):
AASDHPPT ACTR10 ACTR2 ACTR6 ACYP2 AKAP11 ALAS1 AMPH ANKRD46 APBA1 APOO ATP2A2 ATP2B2 ATP5F1A ATP5F1B ATP5F1C ATP5MC3 ATP5PB ATP5PD ATP5PO ATP6AP2 ATP6V1A ATP6V1B2 ATP6V1C1 ATP6V1D
ATP6V1G2 ATXN10 AZIN1 B4GALT6 BCAS2 BEX3 BEX4 C1QBP CACNA2D1 CACNA2D3 CALM1 CALM2 CAND1 CAPRIN1 CAPZA2 CCDC91 CCNC CCSER2 CD200 CDC42 CDC50A CHCHD2 CHCHD2P9 CHGB CLTC
CMPK1 CNTN1 COMMD10 COPS3 COPS4 COPS5 COX4I1 COX5A COX6C COXFA4 CSNK1G3 CYCS DCPH1 DDX1 DDX3X DENND5B DLAT DLD DNAJB6 DNM1L DR1 DSTN DYNC1I1 DYNC1LI1 DYNLT3
EEF1E1 EID1 ELOVL4 EPB41L3 FAM3C FAR2 FBXO9 FGF12 G3BP2 GABARAPL2 GABRG2 GDAP1 GET1 GFPT1 GGH GHITM GLOD4 GLRB GLS GOT1 GPRASP1 GRIN2A GUCY1B1 HDGFL3 HIGD1A
HINT1 HNRNPA0 HPRT1 HSPA12A IARS1 IARS2 IDH3A IMMT ISCA1 ISCU ITFG1 KCNV1 KIFAP3 KIFBP LAMTOR3 LDHA LDHB LRPPRC MAD2L1 MAML1 MAP2K1 MCTS1 MDH1 MDH2 MEAF6
MFSD6 MGST3 MLLT11 MMADHC MOAP1 MPC2 MRPL15 MRPL3 MRPS33 MSH2 MTX2 NAP1L2 NAP1L3 NAPG NBEA NDEL1 NDFIP1 NDRG3 NDUFA5 NDUFA9 NDUFAB1 NDUFAF4 NDUFB5 NDUFC2 NDUFC2-KCTD14
NDUFS2 NDUFS3 NDUFS4 NDUFS5 NDUFV2 NECAP1 NNT NPTN NRBF2 NRXN1 NSF NSG1 NUDT21 OAT OLA1 PAFAH1B1 PCMT1 PEX11B PFKM PFN2 PINK1 PNMA1 PNMA2 PNMA8A PPIA
PPP1R2 PPP1R2B PPP1R2P1 PPP2CA PPP3CB PRDX3 PREPL PRKAR1A PRR14 PSMA1 PSMC5 PSMC6 PSMD1 PSMD6 PSME3 PTS RAB11A RAB1A RAB6A RAB6C RAB6D RALB RAP1GDS1 RCN2 RHEB
RIMS1 RNF11 RNF14 RPAP3 RPRD1A RRAGA RSL24D1 RTCA RTN4 SARAF SCG5 SEC23A SELENOT SERINC1 SERPINI1 SKP1 SLBP SLC1A1 SLC25A3 SLC25A32 SLC25A4 SLC25A46 SLC25A5 SLC30A9 SMAP1
SMYD3 SNAP25 SNX2 SOD1 SRPK2 STAR STMN2 STRAP SUCLA2 SUMO3 TAF9 TASP1 TBC1D9 TIMM17A TM2D3 TM9SF2 TMEM126B TMEM14A TMEM35A TMEM70 TMX4 TOMM20 TPD52 TSNAX TSPYL5
TTC19 TXN TXNDC9 UBB UBE2E3 UBE2K UBE2N UBE2NL UBE2V2 UCHL5 UGP2 UQCRC2 UQCRFS1 UQCRFS1P1 VDAC1 VDAC2 WSB2 XK XRCC5 YPEL5 YWHAB ZFAND1 ZNHIT3
